# Ellipticine

Organism: Homo sapiens
Source: Enrichr library LINCS L1000 Chem Pert Consensus Sigs
Set type: genes differentially expressed after treatment with a drug or compound
Resource: https://maayanlab.cloud/sigcom-lincs/#/Download

Up-regulated or higher (244):
CYP4B1, CILP, ATP6V1D, EGR1, FILIP1L, SC5D, GAS1, COL3A1, GULP1, KHDC4, PBX3, GPRASP1, NUAK1, INTS6, ARHGDIB, CCN1, TKTL1, SCEL, ECM1, GNG10, HLA-DQA1, CYCS, ANXA5, MAOA, TMEM255A,
APLP2, RBKS, GJA1, ALDH5A1, KLK11, KCNJ16, ARHGAP29, FBP1, UBE3B, CFI, RCBTB2, AOX1, HOPX, TIMP1, PEG3, RARRES2, SCNN1A, RGS5, KRR1, RPS27L, GLA, TLR4, MAOB, SERPINB9, LUM,
QPCT, IKZF1, ST6GALNAC5, DUSP4, EMC7, AGO3, CTSO, MXRA5, TIPRL, PRKAR2B, ITGA3, CD36, FZD6, BCAM, NTS, NBEA, AREG, CHIC2, GOT2, GSPT2, IGF1, WT1, AGTR1, ADGRF5, CD93,
ACTA2, ZMAT3, SCPEP1, FBXW7, KCTD12, IGFBP2, PNP, CCN2, ID4, DNAJC12, RNF6, MRPS7, CTNNAL1, MRPL33, UPK1B, FDX1, ZBED2, CLDN1, WLS, ELK3, NPTN, FBXO21, FLT1, COL10A1, YES1,
EHD3, TRIB2, PTPRE, F2RL1, TRIAP1, MOSPD1, TACSTD2, FABP4, UBL5, CDH6, GTF2B, PKP2, ENC1, CCDC90B, EDN1, TFPI2, NFAT5, EGR2, GIMAP4, HSD17B12, CXADR, S100A9, ZBTB18, TMEM45A, FUCA1,
HACD1, MYO6, CEACAM6, LPXN, HGF, BANK1, ZFPM2, CCND2, ABAT, MMP9, TMEM176B, ELOC, FBXO28, STAR, PPM1D, ZMPSTE24, COL11A1, COX17, AZGP1, CYP2A6, TFAM, DCN, IL2RG, SUCLA2, PLS3,
TNFRSF10B, TSPAN12, TRIM22, CMTM6, MGST2, SPARC, ATP5PF, IRS1, ZDHHC6, BTG2, PDHX, CTSV, SLC46A3, CITED2, THAP10, GPX1, CTSS, DPYSL3, ASPN, JAG1, GADD45B, MYCBP, NEBL, CDH1, HPGD,
ARID4B, S100A8, BCHE, KLK10, MRPL39, RAPGEF4, CPE, CRYBG1, EIF5A, NPY1R, LAT2, TOX3, COL5A2, HOXC6, VSNL1, FAS, WDR26, PLAT, CST1, NRP1, DHX40, TBC1D9, AMIGO2, PRDX3, CXCL10,
ACAT1, FLRT3, CNIH4, NAT1, GTF2A2, GATA6, DUSP6, ADGRL2, PLXNC1, BTG3, S100A7, IL1RAP, POLR2K, DDB2, C7, THBS2, SGK1, KDR, PTGER3, GTPBP8, RBM8A, DEGS1, COL4A5, SESN1, PAEP,
BLNK, TXNIP, COX16, PLPBP, HES1, FBXO3, FDXR, TIGAR, MTUS1, ACADM, IFI16, IFT57, SLC30A1, TOP1, PRP4K, NTAN1, ADH1B, IFI27, CD9

Down-regulated or lower (239):
PTGES, CENPF, SQLE, INSIG1, IL17RB, SCD, QDPR, LARP6, S100P, ANP32B, LAPTM4B, AKR1C2, ELOVL1, PDE4DIP, NOP53, TBL1X, AMDHD2, NTRK2, NBAS, COL9A3, RELN, BIN1, DMBT1, CIZ1, IFI44L,
EIF5, TFF3, RHOB, FTH1, RAB4A, TSKU, TRIB3, LMO4, CLIP2, RGS10, HMOX1, CXCL8, SOD2, NADK, ABL1, RIPK2, MT1M, ANPEP, EIF4EBP1, GAB2, SETD5, KIF2A, GPM6B, TNC, PCOLCE2,
POLR2I, GMPPA, HSPA1A, MGLL, ASL, DEPTOR, HSPA2, DVL1, KEAP1, PTP4A1, SYT11, MTHFD2, G6PD, ATP9A, MAPKAPK5, IFRD1, ATF4, THBS4, PACSIN3, TKT, EEF2, UCK2, PRODH, HSPA6, SLC7A1,
CSRP1, FTL, ACTC1, CEBPA, CUX1, PPARD, PPP1R15A, MUC5B, HSPA8, IGSF1, EEF1D, MPST, ITGA10, DIXDC1, EIF3F, FGFR3, PIP4K2A, S100B, ARPP19, PIR, CYP1B1, ASNS, TTLL4, GALNT10, SPTLC2,
ZMIZ1, NUPR1, FGF2, PITX1, NQO1, ITGBL1, LGR5, DNAJB2, TIMM9, LSM2, PMP2, ZIC1, KLF6, CLIP3, GNPTAB, EIF4B, DDIT4, FZD10, PAX6, EYA2, SHMT2, PLCB1, CHST2, ECPAS, RMND1,
PTX3, GCLM, LTBP1, NAMPT, MAP2K2, CHMP6, PMM1, CBS, GABPB1, TALDO1, CXCL12, CFD, HSPA5, DNAJB1, MSX1, ID1, CAPN3, POR, RIN3, CDC42BPB, KIF1B, HERPUD1, LTBP3, C4BPA, ENPP2,
RPS5, MTA1, CRIP2, DLX5, EDF1, XPOT, ATP1A2, DENND5A, SPOCK1, CDKN1C, VCAM1, PSAT1, PFKL, HMGCR, PGLS, P4HB, SLC2A3, SCRG1, ASMTL, IGFBP5, TGFBI, FCGBP, PCK2, PENK, ABHD4,
SHISAL1, HSPB7, TOB2, LY6E, RRBP1, AKR7A2, CRISP3, MAP1A, DUSP5, SLC25A6, DDIT3, EEIG1, HIRA, AKR1C3, STC2, KDELR3, DIO2, BOP1, NRCAM, BCR, SLC7A11, SH3GLB2, MYC, VPS51, AXIN1,
COL21A1, NPC1, MYO1E, SCGB2A1, CCNB1IP1, PYCR1, AHNAK, CEBPG, NFIL3, PHGDH, AGAP1, CDC20, GDI2, MLPH, FOXD1, DYNC1H1, CPSF1, ENO1, PGD, RGS1, ARHGEF2, XBP1, FKBP11, HILPDA, SMOX,
MID1IP1, DUSP2, MAST4, AVPI1, CREB3L1, FAM107A, TCN1, RPL10, QPRT, TPD52L1, ALDH4A1, AKR1C1, LOX, AKR1B10
